Organism: Homo sapiens
Source: Harmonizome dataset LINCS L1000 CMAP CRISPR Knockout Consensus Signatures
Set type: gene perturbation
Association: gene-gene associations by differential expression of gene A following perturbation of gene B
Measurement: gene expression by L1000 assay

Increased expression (249):
CHP1, AQP3, MEF2C, CCN2, CYP4B1, WIF1, CXCL14, MYBPC1, SYNM, DOCK4, FXYD5, EDNRB, FABP7, HEY1, LAMP3, CLIC5, BHLHE41, PLPP2, TAC1, PLK2, MAGEA3, ID3, GABRP, TBX2, LY6E,
JCHAIN, DIPK1A, ALCAM, MSLN, LMCD1, TLCD3A, OLFML3, KRAS, CD320, RNPS1, TCTA, TCIM, ACP5, XYLT1, RTN2, PNMA2, MAGEA12, FOXG1, PTPRN2, DHRS2, TAGLN, RGL1, SRC, CYP1B1, ID1,
XIC, PTGER2, OXA1L, SMC1A, ACTA1, PDGFRA, STK26, NTS, TNNC2, NPTX2, DYNLL1, FZD6, TPM2, RAB21, GAD1, MNAT1, IER5, LAMP5, PHLDA1, TXNDC9, FAR2, KLHL41, NETO2, KRT7, ADAM10,
PROM1, RGS4, AOPEP, SEMA5A, ACSL5, PAPSS2, LYPD1, PDK4, TNNC1, FZD2, SNAP25, LGALS13, CEP15, TNNI2, MYH2, PDZD2, PCLO, SRD5A1, CDC42EP3, PUF60, NNMT, CXADR, PPIB, ALOX5, CSRP2,
MSMB, UBR7, RAPGEF5, CLDN10, HLA-DPA1, PTN, IFIT1, OLFML2A, PRUNE2, PKIA, MOXD1, CPB1, SV2C, TPBG, PDE4A, COL16A1, EFNB3, GPRC5B, SF3A2, TIMM17B, SOCS2, PLEKHB1, SCAND1, AGRN, RABAC1,
TWIST1, LIMCH1, PIR, HOXB7, SEZ6L2, FGF13, ADIRF, HSPB8, GPM6A, NEDD9, SPAG1, FSCN1, CMAHP, CIT, IL7R, GABRA5, AKR1B1, CACNA2D2, ACTA2, ELF3, SPOCK2, MYL1, LACTB2, PDZRN3, EVI2A,
GPRC5A, TNNT1, LMNA, TMEM100, IMPDH2, CEMIP, MUC16, LGR5, GNPTAB, APOLD1, WDTC1, DGKZ, PLCE1, APRT, MAZ, MUC4, THBS1, INAVA, MIA, TUBA1A, LRP4, RUNX3, HERC5, FRZB, QKI,
EPRS1, DCX, CDKN1B, FBXW7, SEMA4C, SMAD7, ICAM2, IFNAR2, SF3B4, HSPA1A, AUTS2, HMGN3, SGCG, VASP, ZNF267, RPH3AL, CDH2, AK5, ITGA4, NFIB, HAT1, RFX5, TM4SF1, RADX, COTL1,
TMSB15A, RNF19B, ADAMTS3, PDE4D, SIK1, NR4A1, RPS6KA2, RELB, TBK1, PODXL, PRKCA, MPPED2, ZC2HC1A, TTN, PGC, NTRK2, FRMD4A, ALOX15B, LDB2, CPNE1, CYP24A1, TESC, DDX3X, CSRP1, ELF5,
GOLGA8H, PLCB1, YWHAB, OAS1, ENC1, CD70, PTPRE, PFKM, OXTR, FAHD2A, MYL11, PCSK1N, PELI1, CRABP1, TYRP1, CYC1, TRAF3IP2, PAK1, AZF1, KIF5B, EOGT, KRT14, GAREM1, TEK

Decreased expression (250):
G0S2, S100A8, SELENOP, MAP7, CXCL8, CAMK2N1, IGFBP5, GSTM3, LCN2, SAT1, AKR1B10, IL1RN, ADM, MMP9, S100A9, DSP, LYZ, APOA1, SOD2, DNAJA3, AKR1C3, SERPINE2, PLOD2, S100A12, ARG1,
CPVL, PLA2G2A, RPS4Y1, NDRG1, HBB, VNN1, CDA, SORD, HEBP2, HLA-B, PITX1, TUBB2A, CXCL9, HHEX, HSD11B1, TCAF1, MXI1, LOX, GAL, GPX3, STK39, ALDH2, BCL2A1, KRT6A, LTF,
APOB, CAMP, CPE, ITGA6, NQO2, CSTA, CILP, RNASE2, CDCA4, AK4, SLC39A14, COL4A5, PERP, EPB41L4B, ACOT13, APOC3, KYNU, RAD23B, CAPG, H2AZ2, CLU, NKX3-1, CRISP3, ABCF1, HAL,
KDM5D, IGF2BP3, CRYL1, SERPINB1, GJA1, ELANE, FBXL5, SLC16A1, NUSAP1, FBXW2, H2AC6, APOA2, TXNIP, PLBD1, F5, ZNF185, CNTN1, PLAU, HLA-C, TACSTD2, ATP10D, CA2, PRPF4, BLTP2, COL15A1,
NDFIP1, CHIT1, LGALS2, DENND2D, RNF130, IL6, F13A1, COG2, AHSG, GZMK, FST, ACKR3, FTH1, GBE1, CXCL10, ANXA3, SERPINB5, PPBP, PGD, DHRS9, SLC1A3, AZU1, PTGDS, PI3, ZNF83,
CHKB, SPARCL1, RHOD, CCNB1, SPINK2, APOC2, PURA, DEFB1, VAMP7, AHNAK, GRB14, PTGS1, PLSCR4, GOLM1, CD99, CEBPA, ME2, AHCYL1, ASS1, C1R, SERPINB2, NHERF1, GM2A, DBN1, RNASE3,
ITPR1, DUSP14, SERPIND1, PLEK, EPHX2, NBPF10, CEACAM8, NFE2, REXO2, OAT, HTATIP2, C3, NOTCH2, MPO, FAM162A, MAN2A1, EPCAM, SC5D, GZMA, PHACTR2, MS4A3, TBC1D9B, SPON2, MAOB, LIMA1,
SPTSSA, KLK11, RUFY1, TIMM22, EPHA1, GSTA1, KIF1B, MT1H, DEFA4, LYL1, MAPK14, ABLIM1, RHOF, POLR2D, LPP, SPRR1B, SRSF10, MGST3, GPC3, PDAP1, ACO1, TMT1A, ZSCAN31, DKFZP586I1420, SQOR,
SLC2A5, SLC15A2, DMTF1, PPIC, CIAO3, CASP1, HGD, SPRR2B, ADAM28, ADARB1, RAB25, WSB1, RAP1GAP2, ERO1A, CYP27B1, AREG, RPS6KB1, EIF5, CPS1, TPD52L1, FLNB, SHTN1, YIPF5, CGA, BID,
FABP4, SET, NCK1, CD14, HLA-G, STEAP1, LTBP1, ORM1, ABCF2, HK2, TFF1, PSAP, CADM1, TBC1D9, IL18, CEBPG, NUP205, PKP2, TAF9, PSMD10, CTSG, FAXDC2, PCK1, SERPINB4, MT1G

Set: CD55
CD55 molecule, decay accelerating factor for complement (Cromer blood group). This gene encodes a glycoprotein involved in the regulation of the complement cascade. Binding of the encoded protein to complement proteins accelerates their decay, thereby disrupting the cascade and preventing damage to host cells. Antigens present on this protein constitute the Cromer blood group system (CROM). Alternative splicing results in multiple transcript variants. The predominant transcript variant encodes a membrane-bound protein, but alternatively spliced transcripts may produce soluble proteins. [provided by RefSeq, Jul 2014] (NCBI Entrez Gene Database, 1604)
Link: https://ncbi.nlm.nih.gov/gene/1604
